Organism: Homo sapiens
Source: Enrichr library LINCS L1000 Chem Pert
Set type: genes differentially expressed after treatment with a drug or compound
Resource: https://clue.io/

Up-regulated or higher (50):
AAK1, ACKR4, AKR1C3, AKT3, ALDOB, AMPD2, AMZ2, ANKRD12, ATG13, BRD4, CACFD1, CANT1, CAPN1, CAPRIN1, CASKIN2, CASP6, CCND2, CCR3, CEP97, CGA, CGREF1, CLN3, COPZ2, DCAF13, DENR,
DICER1, DNAH3, DNTTIP2, EIF4B, EP300, ERGIC3, FBXO9, FOXI1, FZD9, GAPDH, GNRHR, HDGFL3, IKBKB, ITGB3BP, ITSN1, KLHL26, LSM14A, NYX, PTK2B, RADX, SDHB, SGF29, STX1A, SYNGR3, WASHC3

Down-regulated or lower (38):
- ZXDC (ZXD family zinc finger C)
- DYNLL1 (dynein light chain LC8-type 1)
- IL1R1 (interleukin 1 receptor type 1)
- CLN8 (CLN8 transmembrane ER and ERGIC protein)
- LILRA2 (leukocyte immunoglobulin like receptor A2)
- BCAT2 (branched chain amino acid transaminase 2)
- IFNAR1 (interferon alpha and beta receptor subunit 1)
- PSMD9 (proteasome 26S subunit, non-ATPase 9)
- NPC1 (NPC intracellular cholesterol transporter 1)
- ARHGAP22 (Rho GTPase activating protein 22)
- ARHGAP19 (Rho GTPase activating protein 19)
- DCAF6 (DDB1 and CUL4 associated factor 6)
- ANAPC5 (anaphase promoting complex subunit 5)
- LDLRAP1 (low density lipoprotein receptor adaptor protein 1)
- SLC1A4 (solute carrier family 1 member 4)
- KCTD5 (potassium channel tetramerization domain containing 5)
- CDC14B (cell division cycle 14B)
- CACNB1 (calcium voltage-gated channel auxiliary subunit beta 1)
- CALY (calcyon neuron specific vesicular protein)
- CTRB2 (chymotrypsinogen B2)
- FPGS (folylpolyglutamate synthase)
- TOX4 (TOX high mobility group box family member 4)
- ASGR2 (asialoglycoprotein receptor 2)
- CDK10 (cyclin dependent kinase 10)
- PPP2R5D (protein phosphatase 2 regulatory subunit B'delta)
- DNAJB4 (DnaJ heat shock protein family (Hsp40) member B4)
- NUDT2 (nudix hydrolase 2)
- IL13RA1 (interleukin 13 receptor subunit alpha 1)
- RNH1 (ribonuclease/angiogenin inhibitor 1)
- ARHGAP15 (Rho GTPase activating protein 15)
- ECEL1 (endothelin converting enzyme like 1)
- KRT4 (keratin 4)
- ATXN7L1 (ataxin 7 like 1)
- CDH4 (cadherin 4)
- APOA1 (apolipoprotein A1)
- ZWILCH (zwilch kinetochore protein)
- ATXN2L (ataxin 2 like)
- ECD (ecdysoneless cell cycle regulator)

Set: CPC012 HA1E 6H-BRD-K05562558-10.0
